Organism: Homo sapiens
Source: Harmonizome dataset LINCS L1000 CMAP Chemical Perturbation Consensus Signatures
Set type: small molecule perturbation
Association: gene-small molecule associations by differential expression of gene following small molecule perturbation
Measurement: gene expression by L1000 assay

Increased expression (49):
- MT2A (metallothionein 2A)
- XIC (X chromosome inactivation center)
- NPAS3 (neuronal PAS domain protein 3)
- MKNK1 (MAPK interacting serine/threonine kinase 1)
- MT1X (metallothionein 1X)
- ALDOA (aldolase, fructose-bisphosphate A)
- ZDHHC17 (zDHHC palmitoyltransferase 17)
- ECI2 (enoyl-CoA delta isomerase 2)
- TFDP3 (transcription factor Dp family member 3)
- PSMD9 (proteasome 26S subunit, non-ATPase 9)
- MNAT1 (MNAT1 component of CDK activating kinase)
- IL1RAPL2 (interleukin 1 receptor accessory protein like 2)
- SLC5A7 (solute carrier family 5 member 7)
- RNASE3 (ribonuclease A family member 3)
- H1-6 (H1.6 linker histone, cluster member)
- SGCB (sarcoglycan beta)
- PAAF1 (proteasomal ATPase associated factor 1)
- COL19A1 (collagen type XIX alpha 1 chain)
- PDHX (pyruvate dehydrogenase complex component X)
- EPHA3 (EPH receptor A3)
- ATRN (attractin)
- MT1HL1 (metallothionein 1H like 1)
- GPR52 (G protein-coupled receptor 52)
- DEDD (death effector domain containing)
- MT1H (metallothionein 1H)
- DENND4B (DENN domain containing 4B)
- GH1 (growth hormone 1)
- PSTPIP1 (proline-serine-threonine phosphatase interacting protein 1)
- DLX5 (distal-less homeobox 5)
- SPOP (speckle type BTB/POZ protein)
- RAG1 (recombination activating 1)
- DIRAS3 (DIRAS family GTPase 3)
- MEA1 (male-enhanced antigen 1)
- ELOVL6 (ELOVL fatty acid elongase 6)
- BANK1 (B cell scaffold protein with ankyrin repeats 1)
- COLGALT2 (collagen beta(1-O)galactosyltransferase 2)
- ACP6 (acid phosphatase 6, lysophosphatidic)
- ATP8B2 (ATPase phospholipid transporting 8B2)
- CHD3 (chromodomain helicase DNA binding protein 3)
- SLC35B1 (solute carrier family 35 member B1)
- EPS15L1 (epidermal growth factor receptor pathway substrate 15 like 1)
- MT1E (metallothionein 1E)
- RAB28 (RAB28, member RAS oncogene family)
- GPR75 (G protein-coupled receptor 75)
- ELP3 (elongator acetyltransferase complex subunit 3)
- SNHG14 (small nucleolar RNA host gene 14)
- KDM6B (lysine demethylase 6B)
- LZTS1 (leucine zipper tumor suppressor 1)
- TTLL7 (tubulin tyrosine ligase like 7)

Decreased expression (46):
- TOPBP1 (DNA topoisomerase II binding protein 1)
- METRN (meteorin, glial cell differentiation regulator)
- MRPS2 (mitochondrial ribosomal protein S2)
- RAB11FIP2 (RAB11 family interacting protein 2)
- RHOBTB1 (Rho related BTB domain containing 1)
- CISH (cytokine inducible SH2 containing protein)
- RPL10L (ribosomal protein L10 like)
- PRPF40A (pre-mRNA processing factor 40A)
- DUSP3 (dual specificity phosphatase 3)
- PCDH11X (protocadherin 11 X-linked)
- PARD6B (par-6 family cell polarity regulator beta)
- PFKL (phosphofructokinase, liver type)
- DIO3 (iodothyronine deiodinase 3)
- GRM6 (glutamate metabotropic receptor 6)
- EOLA2 (endothelium and lymphocyte associated ASCH domain 2)
- REXO5 (RNA exonuclease 5)
- EOLA1 (endothelium and lymphocyte associated ASCH domain 1)
- GPR137 (G protein-coupled receptor 137)
- SEC23IP (SEC23 interacting protein)
- TTC9 (tetratricopeptide repeat domain 9)
- ZDHHC6 (zDHHC palmitoyltransferase 6)
- TBC1D31 (TBC1 domain family member 31)
- PAEP (progestagen associated endometrial protein)
- UBAC1 (UBA domain containing 1)
- KRT84 (keratin 84)
- MMS19 (MMS19 cytosolic iron-sulfur assembly component)
- NCOA4 (nuclear receptor coactivator 4)
- PMM2 (phosphomannomutase 2)
- GMPS (guanosine monophosphate synthase)
- PDE6B (phosphodiesterase 6B)
- PRM2 (protamine 2)
- NSDHL (NAD(P) dependent 3-beta-hydroxysteroid dehydrogenase NSDHL)
- MTSS1 (MTSS I-BAR domain containing 1)
- CEP63 (centrosomal protein 63)
- SUPT20H (SPT20 homolog, SAGA complex component)
- NUP155 (nucleoporin 155)
- TNKS2 (tankyrase 2)
- SHLD2 (shieldin complex subunit 2)
- ECHDC3 (enoyl-CoA hydratase domain containing 3)
- TMEM121 (transmembrane protein 121)
- ZBTB18 (zinc finger and BTB domain containing 18)
- ADNP2 (ADNP homeobox 2)
- SLC30A3 (solute carrier family 30 member 3)
- ZNF623 (zinc finger protein 623)
- SERPINB9 (serpin family B member 9)
- SDHAP1 (SDHA pseudogene 1)

Gene list: BRD-K23017938
